Organism: Homo sapiens
Source: KEA3, L1000FWD kinase drug targets library
Content: genes that change under drugs that target the kinase (L1000)

Genes (430):
AARS1, ABCA1, ABCG1, ACAT2, ACKR3, ACLY, ACSL4, ACTA2, ADAM28, ADD3, ADORA2B, ADRB2, AHI1, AK4, AKAP7, AKAP8L, ALCAM, ALOX15B, AMPD3, ANGPT1, ANKRD46, ANO1, ANPEP, AP1M2, APOC2,
ARL4C, ASNS, ASPM, ASPN, ASRGL1, ATAD2, ATMIN, ATP6V0E2, ATP6V1A, AURKA, AURKB, AZGP1, BAD, BANK1, BCL11A, BEX3, BMP2, BNIP3L, BRD3OS, BST2, BUB1, C2CD2, C2CD5, CADM1, CALR,
CAMKK2, CAST, CBLB, CCL4, CCN2, CCN3, CCNA2, CCNB1IP1, CCNF, CD200, CD36, CD40, CD46, CD47, CD58, CD9, CD93, CDC20, CDCA8, CDCP1, CDH11, CDKN3, CDV3, CEACAM6, CENPA,
CENPE, CENPF, CFD, CGA, CHST1, CHST15, CHSY1, CIAPIN1, CLDN10, CLEC2B, CLIC4, CMTM6, CNPY3, COCH, COG2, COL6A1, COPS7A, COQ8A, CP, CPA3, CXADR, CXCL14, CYP51A1, CYTIP, DCN,
DDC, DDX17, DEPDC1, DHCR24, DHCR7, DKK1, DLC1, DLGAP5, DLK1, DNAJA3, DNAJB2, DNAJC16, DRC9, DUSP4, DUSP6, EBP, EDNRB, EFEMP1, EFNB2, EGFL6, ELF1, EMP1, EMX2, EPB41L3, ESPL1,
ESR1, ETS2, ETV5, EXOC5, FADS1, FADS2, FAM3C, FASN, FBN2, FBXO3, FDFT1, FDPS, FJX1, FLRT3, FMOD, FN1, FOLR1, FOSB, FOSL1, FOXG1, FRZB, FSD1, FXYD6, FZD7, G0S2,
GABPB1, GADD45B, GADD45G, GARS1, GATA3, GEM, GLS, GNLY, GNMT, GPX1, GRAMD4, GRIA2, GSTA4, GSTP1, GTSE1, H1-0, H1-10, HACD1, HDAC4, HES1, HLA-DOB, HMG20B, HMGB3, HMGCS1, HNRNPU,
HOXA5, HOXC6, HPGD, HSPA6, HSPA8, HSPB8, IDI1, IDO1, IGFBP7, IGHD, IGHM, IGKC, IGKV1-5, IGKV4-1, IGL, IGLJ3, IL1RN, IL32, IL6ST, INSIG1, IRS1, ITGBL1, JAG1, JCHAIN, JMJD1C,
JMJD6, JPT1, JUN, JUND, KCNMA1, KCTD5, KDM3A, KIF14, KIF20A, KIF23, KIF2C, KLF4, KLHL2, KLK10, KMO, KPNA4, KRCC1, KRT15, KRT23, KRT6A, KRT8, LAMB3, LAMC2, LAMP3, LCP1,
LDB2, LDLR, LEFTY1, LEPROTL1, LGALS8, LMO2, LONP2, LPIN1, LSM5, LSS, LTBP1, LUM, LY86, LZTFL1, MAGEA1, MAGEA12, MAGEA3, MAGEA6, MANSC1, MAP2K6, MB, MCM4, ME1, MEF2C, MEIS2,
MET, MKI67, MME, MMP1, MMP10, MMP7, MPZL2, MSMB, MSMO1, MSX1, MT1H, MT1X, MT2A, MUC5B, MYBL1, MYBPC1, MYO1D, NAMPT, NCAPG, NCOA2, NDC80, NDP, NEAT1, NEDD4, NEFH,
NEK2, NETO2, NLGN4X, NME4, NMU, NPEPL1, NR4A2, NRCAM, NRIP1, NSDHL, NT5E, NUSAP1, OAS1, OLFML3, OPTN, OSBPL9, PAFAH1B1, PAX5, PAX8, PBX1, PCDH9, PDE4DIP, PDLIM4, PDLIM5, PDZK1IP1,
PIEZO1, PIP, PITPNC1, PLAAT4, PLAU, PLAUR, PLCB1, PLK1, PLK2, PNMA1, PODXL, POLG2, POP5, PPARG, PRKCQ, PROM1, PSD3, PSPH, PSRC1, PTBP1, PTPRC, PTPRN2, PTPRO, QPRT, RAB11FIP1,
RAB31, RALGDS, RARRES2, RBM34, RCN2, RDH11, RGS10, RGS2, RIN2, RPS6KA5, RRAS2, RRS1, RSL1D1, RTN1, S100A10, S100A6, S100A8, S100P, SAT1, SC5D, SCD, SCG5, SCGB2A1, SDS, SEPTIN11,
SERPINA1, SERPINE2, SFRP4, SH3BGRL, SIK1, SLC14A1, SLC26A2, SLC27A2, SLC35F2, SLC38A1, SLC7A1, SLC7A11, SLPI, SMARCA2, SMC4, SNRPA, SOX17, SPINK1, SPON1, SPRY1, SPRY2, SPTBN1, SQLE, SRC, SRD5A1,
ST6GALNAC2, STC1, STK17A, STK26, STX1A, TACC3, TARBP1, TBC1D31, TBX3, TENT5A, TFF3, TFPI2, THBD, TIAM1, TLE1, TLE2, TLR2, TMEM14A, TMEM158, TNFSF10, TNS1, TOB1, TOMM20, TOR1A, TPM4,
TPX2, TRAM1, TRIB2, TRIM2, TSC22D3, TSPAN7, TSPAN8, TTK, TUBA4A, TUBB2A, TUBB4B, UBE2S, UCP2, VAT1, VAV3, VCAM1, VLDLR, VSNL1, WFDC2, WWC1, WWTR1, XBP1, XIST, XPNPEP1, XPO7,
YBX3, YWHAE, ZBTB35, ZNF423, ZNF91

Set: AURKA.AURKB.AURKC.LCK CPC006 HCC515 6H:BRD-K87947369-001-01-6:10
